Organism: Homo sapiens
Source: Enrichr library LINCS L1000 Chem Pert Consensus Sigs
Set type: genes differentially expressed after treatment with a drug or compound
Resource: https://maayanlab.cloud/sigcom-lincs/#/Download

Up-regulated or higher (246):
ACACA, ACO1, ACSL1, ADAMDEC1, ADCY1, ADIPOQ, ADM, AIM2, AKAP12, ALDH1A1, ALOX5AP, AMIGO2, AMOTL2, AMPH, APOD, ARHGAP12, ASB13, ATP6V0E2, ATP9A, BAD, BCL7A, BLNK, BTBD3, BTK, C1QA,
C1QB, C1S, C3, CA12, CALB2, CAMK2N1, CANT1, CCDC86, CCL19, CD14, CD163, CD79A, CDC42EP1, CHI3L2, CIDEC, CITED1, CLCN4, CLPX, CNPY3, CNTNAP1, COL5A2, COL9A3, CPB1, CSF1R, CXCL13,
CXCL5, CYB5R2, DHRS3, DKK1, DLK1, DNM3, DRAM1, DRC9, EEF1A2, EFEMP1, EFNA1, EIF2S3, ELAVL4, ELOVL2, ELOVL5, EN1, ENO2, ENPP2, EPB41L4B, EPN2, EVI2A, F13A1, FABP7, FBN2, FGF9,
FSD1, FUCA1, GABRP, GALC, GCNT3, GNLY, GOLGA4, GOLGA8A, GOLM1, GPR37, GRB14, GRIA2, GTF2A2, GZMK, HHEX, HLA-DQA1, HNMT, HNRNPH2, HNRNPL, HOMER3, HOXB6, HOXB7, HOXC6, IFITM2, IFITM3,
IGF2BP3, IGFBP1, IGFBP2, IGFBP4, IKZF1, IL18, IL32, INHBB, IRS1, JPT1, JUND, KIF1B, KLK10, KLRK1, KRT18, KRT23, LAMB1, LAMP5, LGALS2, LGALS8, LIPE, LOXL2, LUM, MAGEA12, MAGEA3,
MAGEA6, MAGEB2, MAN1C1, MARCO, MEOX2, METRN, MEX3D, MICU2, MINDY1, MMD, MMP2, MMP9, MS4A1, MS4A6A, MTCL1, MTUS1, MYO6, MYOF, MYRF, NAV3, NCAPD2, NDUFB2, NETO2, NMU, NNMT,
NNT, NRIP1, NSDHL, NUPR1, NUSAP1, OSBPL10, OTUB1, P2RX5, PAFAH1B1, PALMD, PAX5, PCBP4, PDGFRA, PEG10, PEG3, PGAM1, PGGHG, PHYH, PIP, PLA2G2A, PLA2G2D, PLAAT3, PLAAT4, PLEKHJ1, PLIN1,
PLK1, PLOD2, PLPP2, PMM2, PMP22, PRKAR2B, PROM1, PRUNE1, PSRC1, RAB25, RAPGEF5, RASGRP1, RESF1, RETREG1, REV3L, RGS13, RGS2, RHOBTB3, RSU1, RTN2, SAV1, SC5D, SCPEP1, SCRN1, SERPINA1,
SERPINB2, SERPINB9, SHTN1, SLC11A2, SLC1A4, SLC25A24, SLC27A3, SLC7A7, SNX10, SOD2, SPP1, SREBF1, SSX1, STK39, STMN2, STMN4, SUB1, SUPV3L1, SYNE2, SYNM, TBC1D9, TCAF1, TCL1A, TES, TFAP2C,
TIMM22, TM4SF4, TMEM132A, TOP2A, TPD52L2, TPM4, TRIB3, TRIM2, TRPM2, TSPAN15, TUBB4A, TYMP, USP3, VCAN, VNN1, VPS72, VSNL1, VTCN1, YES1, YWHAE, YWHAH

Down-regulated or lower (245):
PDIA3, ADIPOR1, IVNS1ABP, AKR1C3, ATF4, TRIP6, CRELD2, TARP, KIT, ALDH1L1, TCEAL2, FHL1, CXCL14, LYPD3, ACP5, TSC22D3, SUSD4, TPGS2, CD99, SF3A1, MNAT1, S100P, ITGA8, SCGB1A1, MCUR1,
MYLIP, FABP4, DMBT1, GGH, MT1M, TRIM29, IER5, S100A2, DKK3, TP63, RASA4, ROBO1, TENT5A, SPINK5, PIK3CA, AMACR, WFDC1, PSCA, GAREM1, PRTN3, SLC14A1, UROD, XPO7, ADIRF, NEBL,
MAP9, HSPA1A, CRIP2, PPP1R3C, CIRBP, KRT5, AKR1C1, CLGN, PAK1, TNFAIP6, PER1, JAG1, AOC1, CYP4B1, LAMP3, DPEP1, CEACAM6, NMRK1, TYRP1, ALDH6A1, KRT6A, PARM1, NDNF, ACAT2, MAST4,
RPA3, HP, RPS4Y1, IFT27, WNT5B, CYTL1, ID4, WIF1, UCHL1, JCHAIN, SLC39A8, DECR1, RGS1, SLC38A2, ATP6V0B, CDKN1A, NEDD4, COL21A1, IL7R, IFI27, TOB1, MYH11, CHAC1, PTN, SFTPC,
ID1, LIFR, SIM2, UGDH, RNF114, DPYSL3, KDM5D, RBMS1, FAM107A, MSMB, LXN, LYPD1, ADD3, LTBP1, TIMP3, ATP1A1, COMT, PRELP, PTK6, LRP4, TSPAN7, DCUN1D4, ANXA1, PIR, LTBP2,
STK10, CLIC5, SEMA5A, ENPP1, PLAU, BEX1, NVL, CYP4F3, GPX2, MECOM, CLC, CYFIP2, THBD, CTSO, FRZB, CRISP3, APOLD1, SCUBE2, SSPN, MTF2, EBP, HSPA5, PKIA, DDX3Y, PSAT1,
HAT1, CPT1A, SLC15A2, CA2, INHBA, FXYD3, AQP1, LY6D, CPA3, IL1B, IFRD2, DDIT4, ATF3, STN1, DNAJB1, SPARC, EFCAB14, SFTPD, DUSP2, BEX3, ZC3HAV1, PTGS2, RADX, GUK1, SFTPA2,
GUCY1A1, SERPINI1, MSMO1, KLF5, RSAD2, TSPYL5, MAP1LC3B, TMEM47, BCAT1, KRT13, ATP10A, GPM6B, CXADR, GCLC, AQP3, IFI44L, PLN, CD52, MN1, SRPRA, FLRT3, CSNK2B, PKP1, ITM2A, TPBG,
FAXDC2, ABCC4, DNAJA3, MICAL2, BEX4, KANK2, EDNRB, EIF1AY, COMP, HBD, ELANE, EIF5, TRA2B, FZD10, HMOX1, FERMT1, FKBP11, ENPP4, FGFR3, CFH, ITM2C, AKR1C2, MXI1, SORD, ATP1A2,
PLPP1, SCNN1B, CALML3, FABP5, SLC4A4, CDC14B, MKNK2, ADGRG2, PLPBP, CHRDL1, MPO, PPP3CA, TSPAN8, CRTAC1, PRKCB, MX1, EMP2, FAM117A, RIDA, SH3BGR

Gene list: Nikkomycin
